# CPC006 OV7 6H-parthenolide-10.0

Organism: Homo sapiens
Source: Enrichr library LINCS L1000 Chem Pert
Set type: genes differentially expressed after treatment with a drug or compound
Resource: https://clue.io/

Up-regulated or higher (53):
ADRA1A, AMPH, AP3S2, APOE, ARHGAP22, BSPRY, CLEC16A, DECR2, DICER1, DOCK6, DTNA, EIF1, EMC7, EML3, FASN, FCER1G, FKBP1A, GJB5, GYG2, HAVCR1, HERC6, HSP90B1, HSPH1, IGHM, IL13RA1,
IL27RA, IPO13, IRS4, KIAA0319, KIF5C, KLHL21, LMO4, LYRM1, MAGEC3, MELK, MPIG6B, NPR2, NRIP2, NRIP3, NUP93, P2RY2, PHGDH, PTK2B, RER1, RNF24, RPL7, RPS6, SASH3, SUB1, TGFB2,
UTP25, ZNF512B, ZNF586

Down-regulated or lower (70):
- ABCE1 (ATP binding cassette subfamily E member 1)
- ACAA2 (acetyl-CoA acyltransferase 2)
- AJAP1 (adherens junctions associated protein 1)
- ALDH7A1 (aldehyde dehydrogenase 7 family member A1)
- ALDH9A1 (aldehyde dehydrogenase 9 family member A1)
- ALDOA (aldolase, fructose-bisphosphate A)
- AMDHD2 (amidohydrolase domain containing 2)
- ANAPC5 (anaphase promoting complex subunit 5)
- ANKRD12 (ankyrin repeat domain 12)
- APOC4 (apolipoprotein C4)
- ASAP2 (ArfGAP with SH3 domain, ankyrin repeat and PH domain 2)
- ASAP3 (ArfGAP with SH3 domain, ankyrin repeat and PH domain 3)
- ASGR2 (asialoglycoprotein receptor 2)
- ATP6V1C1 (ATPase H+ transporting V1 subunit C1)
- BHLHE40 (basic helix-loop-helix family member e40)
- BPIFA1 (BPI fold containing family A member 1)
- BRCA2 (BRCA2 DNA repair associated)
- C14orf93 (chromosome 14 open reading frame 93)
- CACNB1 (calcium voltage-gated channel auxiliary subunit beta 1)
- CALM1 (calmodulin 1)
- CAMK2B (calcium/calmodulin dependent protein kinase II beta)
- CAPRIN1 (cell cycle associated protein 1)
- CASKIN2 (CASK interacting protein 2)
- CBFA2T2 (CBFA2/RUNX1 partner transcriptional co-repressor 2)
- CCL18 (C-C motif chemokine ligand 18)
- CD81 (CD81 molecule)
- CHD8 (chromodomain helicase DNA binding protein 8)
- CHL1 (cell adhesion molecule L1 like)
- CLEC1B (C-type lectin domain family 1 member B)
- CLN3 (CLN3 lysosomal/endosomal transmembrane protein, battenin)
- COL10A1 (collagen type X alpha 1 chain)
- COL4A3 (collagen type IV alpha 3 chain)
- COMT (catechol-O-methyltransferase)
- COPE (coat protein complex I subunit epsilon)
- COPS7B (COP9 signalosome subunit 7B)
- COPS8 (COP9 signalosome subunit 8)
- COPZ1 (coat protein complex I subunit zeta 1)
- COX7A2 (cytochrome c oxidase subunit 7A2)
- COX7B (cytochrome c oxidase subunit 7B)
- CPNE6 (copine 6)
- CUL4B (cullin 4B)
- CYP2C9 (cytochrome P450 family 2 subfamily C member 9)
- EP300 (EP300 lysine acetyltransferase)
- ETF1 (eukaryotic translation termination factor 1)
- FERMT2 (FERM domain containing kindlin 2)
- GINS2 (GINS complex subunit 2)
- GPAA1 (glycosylphosphatidylinositol anchor attachment 1)
- HLA-DMA (major histocompatibility complex, class II, DM alpha)
- IGFBP2 (insulin like growth factor binding protein 2)
- INHBE (inhibin subunit beta E)
- KCTD5 (potassium channel tetramerization domain containing 5)
- LINC01565 (long independently transcribed non-coding RNA 1565)
- MAPKAPK2 (MAPK activated protein kinase 2)
- MTERF3 (mitochondrial transcription termination factor 3)
- NRTN (neurturin)
- PPP2R5A (protein phosphatase 2 regulatory subunit B'alpha)
- RAB27A (RAB27A, member RAS oncogene family)
- RASA1 (RAS p21 protein activator 1)
- RREB1 (ras responsive element binding protein 1)
- RTN2 (reticulon 2)
- RUVBL1 (RuvB like AAA ATPase 1)
- RXYLT1 (ribitol xylosyltransferase 1)
- SGF29 (SAGA complex associated factor 29)
- SORBS3 (sorbin and SH3 domain containing 3)
- WHRN (whirlin)
- XBP1 (X-box binding protein 1)
- ZNF821 (zinc finger protein 821)
- ZNF83 (zinc finger protein 83)
- ZNF862 (zinc finger protein 862)
- ZNF91 (zinc finger protein 91)
